LJP006 HS578T 3H-fostamatinib-3.33
Homo sapiens, Enrichr library LINCS L1000 Chem Pert

Set type: genes differentially expressed after treatment with a drug or compound
Resource: https://clue.io/

Up-regulated or higher (30):
ADD3, AKR1B10, AKR1C2, ALDH3A2, APBB2, CDC25B, CFB, CTSB, CXCL8, DDIT4, GAS1, HMOX1, ID2, ID3, IGL, JADE2, KCNMA1, KRT15, LCN2, OAS1, OLFML2A, PCP4, PTGES, RAMP1, RARRES1,
RHOBTB3, S100A8, SORD, SPP1, VEGFA

Down-regulated or lower (65):
- ANXA3 (annexin A3)
- AREG (amphiregulin)
- AUTS2 (activator of transcription and developmental regulator AUTS2)
- BHLHE40 (basic helix-loop-helix family member e40)
- CADM1 (cell adhesion molecule 1)
- CCN1 (cellular communication network factor 1)
- CCN2 (cellular communication network factor 2)
- CCN3 (cellular communication network factor 3)
- CD36 (CD36 molecule (CD36 blood group))
- CD55 (CD55 molecule (Cromer blood group))
- CHIC2 (cysteine rich hydrophobic domain 2)
- CHSY1 (chondroitin sulfate synthase 1)
- CXCL13 (C-X-C motif chemokine ligand 13)
- CXCL14 (C-X-C motif chemokine ligand 14)
- DEPP1 (DEPP autophagy regulator 1)
- DEPTOR (DEP domain containing MTOR interacting protein)
- DKK1 (dickkopf Wnt signaling pathway inhibitor 1)
- DNAJC6 (DnaJ heat shock protein family (Hsp40) member C6)
- DRAM1 (DNA damage regulated autophagy modulator 1)
- DUSP10 (dual specificity phosphatase 10)
- DUSP14 (dual specificity phosphatase 14)
- DUSP5 (dual specificity phosphatase 5)
- DUSP6 (dual specificity phosphatase 6)
- EDN1 (endothelin 1)
- F2RL1 (F2R like trypsin receptor 1)
- FOSL1 (FOS like 1, AP-1 transcription factor subunit)
- GABRP (gamma-aminobutyric acid type A receptor subunit pi)
- GADD45A (growth arrest and DNA damage inducible alpha)
- GADD45B (growth arrest and DNA damage inducible beta)
- GRB7 (growth factor receptor bound protein 7)
- HLA-DRA (major histocompatibility complex, class II, DR alpha)
- HMGCS1 (3-hydroxy-3-methylglutaryl-CoA synthase 1)
- IER3 (immediate early response 3)
- JUN (Jun proto-oncogene, AP-1 transcription factor subunit)
- JUND (JunD proto-oncogene, AP-1 transcription factor subunit)
- KLF6 (KLF transcription factor 6)
- KRT18 (keratin 18)
- LDLR (low density lipoprotein receptor)
- LMCD1 (LIM and cysteine rich domains 1)
- MAFF (MAF bZIP transcription factor F)
- MAP7 (microtubule associated protein 7)
- MCL1 (MCL1 apoptosis regulator, BCL2 family member)
- MSX1 (msh homeobox 1)
- MYC (MYC proto-oncogene, bHLH transcription factor)
- NEDD9 (neural precursor cell expressed, developmentally down-regulated 9)
- P2RY14 (purinergic receptor P2Y14)
- PEA15 (proliferation and apoptosis adaptor protein 15)
- PHLDA2 (pleckstrin homology like domain family A member 2)
- PLK2 (polo like kinase 2)
- PMAIP1 (phorbol-12-myristate-13-acetate-induced protein 1)
- PRKCH (protein kinase C eta)
- RFTN1 (raftlin, lipid raft linker 1)
- RHOB (ras homolog family member B)
- RRAS2 (RAS related 2)
- RTN1 (reticulon 1)
- SEC14L1 (SEC14 like lipid binding 1)
- SELL (selectin L)
- SMURF2 (SMAD specific E3 ubiquitin protein ligase 2)
- SORL1 (sortilin related receptor 1)
- SOX9 (SRY-box transcription factor 9)
- SPRED2 (sprouty related EVH1 domain containing 2)
- STAT3 (signal transducer and activator of transcription 3)
- THBS1 (thrombospondin 1)
- TLR4 (toll like receptor 4)
- TUFT1 (tuftelin 1)
